# Genes Up-Regulated In Cerebellum Of 18 Week Old WT Mice Vs Atxn 1 154Q/2Q Mice Both Treated With Vehicle GSE114674

Organism: Mus musculus
Source: Enrichr library HDSigDB Mouse 2021
Set type: gene signatures collected for Huntington's disease research
Resource: https://www.hdinhd.org/

Genes (64):
- Afap1l2 (actin filament associated protein 1-like 2)
- Akap7 (A kinase anchor protein 7)
- Asrgl1 (asparaginase like 1)
- Asxl2 (ASXL transcriptional regulator 2)
- Cblb (Cbl proto-oncogene b)
- Cd46 (CD46 antigen, complement regulatory protein)
- Cdc14b (CDC14 cell division cycle 14B)
- Chd1 (chromodomain helicase DNA binding protein 1)
- Cnot6l (CCR4-NOT transcription complex, subunit 6-like)
- Cntln (centlein, centrosomal protein)
- Cpsf6 (cleavage and polyadenylation specific factor 6)
- Ctps2 (cytidine 5'-triphosphate synthase 2)
- Cyld (CYLD lysine 63 deubiquitinase)
- Daam2 (dishevelled associated activator of morphogenesis 2)
- Dpf3 (double PHD fingers 3)
- Ednrb (endothelin receptor type B)
- Emp2 (epithelial membrane protein 2)
- Epc2 (enhancer of polycomb homolog 2)
- Fgd4 (FYVE, RhoGEF and PH domain containing 4)
- Firre (functional intergenic repeating RNA element)
- Foxn3 (forkhead box N3)
- Frmd6 (FERM domain containing 6)
- Fus (fused in sarcoma)
- Gpcpd1 (glycerophosphocholine phosphodiesterase 1)
- Gpr137c (G protein-coupled receptor 137C)
- Hmg20a (high mobility group 20A)
- Hnrnpd (heterogeneous nuclear ribonucleoprotein D)
- Ino80 (INO80 complex subunit)
- Insr (insulin receptor)
- Lifr (LIF receptor alpha)
- Lpp (LIM domain containing preferred translocation partner in lipoma)
- Luc7l2 (LUC7-like 2 (S. cerevisiae))
- Lysmd3 (LysM, putative peptidoglycan-binding, domain containing 3)
- Mapk12 (mitogen-activated protein kinase 12)
- Mccc1 (methylcrotonoyl-Coenzyme A carboxylase 1 (alpha))
- Mef2a (myocyte enhancer factor 2A)
- Mxi1 (MAX interactor 1, dimerization protein)
- Nae1 (NEDD8 activating enzyme E1 subunit 1)
- Nemf (nuclear export mediator factor)
- Nfia (nuclear factor I/A)
- Nos1 (nitric oxide synthase 1, neuronal)
- Npat (nuclear protein in the AT region)
- Nphp3 (nephronophthisis 3 (adolescent))
- Parp2 (poly (ADP-ribose) polymerase family, member 2)
- Pdss1 (prenyl (solanesyl) diphosphate synthase, subunit 1)
- Pkia (protein kinase inhibitor, alpha)
- Rab30 (RAB30, member RAS oncogene family)
- Ralgps1 (Ral GEF with PH domain and SH3 binding motif 1)
- Rbm3 (RNA binding motif (RNP1, RRM) protein 3)
- Rbm43 (RNA binding motif protein 43)
- Rbm4b (RNA binding motif protein 4B)
- Rims3 (regulating synaptic membrane exocytosis 3)
- Snx30 (sorting nexin family member 30)
- Stk3 (serine/threonine kinase 3)
- Tmem161b (transmembrane protein 161B)
- Tulp4 (TUB like protein 4)
- Ubxn7 (UBX domain protein 7)
- Upf3b (UPF3 regulator of nonsense transcripts homolog B (yeast))
- Usp48 (ubiquitin specific peptidase 48)
- Wdr3 (WD repeat domain 3)
- Zcchc7 (zinc finger, CCHC domain containing 7)
- Zfhx2 (zinc finger homeobox 2)
- Zkscan2 (zinc finger with KRAB and SCAN domains 2)
- Zranb1 (zinc finger, RAN-binding domain containing 1)

Study: GSE114674
